Gene set: AB-05-JR93_10uM
Species: Homo sapiens
Database: Harmonizome dataset NIBR DRUG-seq U2OS MoA Box Gene Expression Profiles
Description: Dose=10uM, Ketoprofen, Non-Steroidal Antiinflammatory Drugs targeting PTGS2 (Novartis, 3825)
Link: https://pubchem.ncbi.nlm.nih.gov/compound/3825
Set type: drug perturbation
Association: gene-drug perturbation associations by differential expression of gene following drug perturbation
Measurement: gene expression by RNA-seq

Decreased expression (1):
- COX19 (cytochrome c oxidase assembly factor COX19)
